Set: A549 BARICITINIB 100NM 24H
Species: Homo sapiens
Database: Enrichr library Sciplex Drug Perturbation Signatures 2025
Set type: genes differentially expressed after treatment with a drug or compound
Resource: https://jaspar.elixir.no/

Up-regulated or higher (500):
ABHD3, ACACA, ACBD3, ACTG1, ACTN4, ACTR2, ADCY8, ADGRG6, AHNAK2, AKR1B10, AKR1C2, AKR1C3, ALDH1A1, ALDH3A1, ALDH7A1, ALG8, ANKIB1, ANLN, ANP32A, ANP32B, ANXA2, ANXA8L1, AP2A2, AP2B1, APLP2,
ARF3, ARFGEF2, ARHGAP18, ARHGAP42, ARL6IP5, ARPC1B, ARPP19, ASAP1, ASCC3, ATP1B3, ATP2A2, ATP5F1B, ATP5MC3, AURKA, B4GALT4, BASP1, BAZ2A, BCLAF1, BRCA2, BRI3BP, BSG, CACNA2D1, CACNB2, CALR, CAMSAP2,
CANX, CAPNS1, CARHSP1, CASK, CAV1, CAVIN1, CCDC138, CCDC14, CCDC47, CCDC68, CCND1, CCND3, CCNT2, CCNYL1, CCT2, CCT3, CCT6A, CD151, CD2AP, CDC42BPB, CDK5RAP2, CENPE, CENPF, CENPI, CENPP,
CEP89, CERS6, CFDP1, CHD4, CHD9, CKAP2, CKAP2L, CKAP5, CLIC1, CLSTN1, CLTC, CNNM2, CNTN1, COL18A1, COL5A2, CORO1C, COX4I1, COX6A1, COX8A, CPLX2, CRLS1, CSDE1, CSNK1A1, CSRP1, CTCF,
CTDSPL, CTNNA1, CUL4B, CUX1, CYTH1, DAZAP2, DCC, DCLRE1C, DCTN2, DDRGK1, DDX24, DEK, DENND5B, DET1, DHCR7, DIAPH3, DNA2, DNAJA1, DNASE2, DNM2, DOP1B, DSG2, DSPP, DST, DSTN,
DSTYK, DVL2, DZIP1L, ECT2, EEF1D, EEF2, EGLN1, EIF2AK3, EIF3A, EIF3B, EIF5AL1, EMC8, EMP3, ENO1, EPN1, EPRS1, EPS8L2, ERC2, FADS2, FAM107B, FANCL, FAT1, FAU, FBH1, FBXL20,
FBXO11, FERMT2, FKBP9, FLNA, FLNB, FSTL3, FTH1, FTL, FXR1, G2E3, GALNT15, GAPDH, GBE1, GINS4, GJB2, GLG1, GOLGA4, GPAT3, GPRC5A, GPS2, GRAMD1B, GSTCD, H1-10, H2AZ2, H3-3B,
HADHA, HCFC1, HDLBP, HIPK2, HMGCS1, HNRNPD, HNRNPM, HNRNPUL1, HOXC9, HPGD, HSP90AA1, HSP90AB1, HSPA4, HSPH1, HUNK, HUWE1, ICE2, IGSF11, ILRUN, INVS, IPO7, ITFG1, ITGA3, ITGB1, ITGB5,
JAK1, JUP, KCTD1, KDELR1, KDM2A, KDM5A, KHDC1, KIF18B, KIF20B, KIF5B, KNL1, KPNB1, KRIT1, KRT18, KRT7, KRT8, KRT81, KTN1, LACTB2, LAMB1, LANCL1, LAPTM4B, LARP1, LATS1, LDHA,
LDHB, LDLR, LGALS1, LIMS1, LIN9, LITAF, LMAN2, LONP2, LRIG1, LRRC23, LTBP4, LYN, LYPLA1, MACROH2A1, MAGT1, MAP7, MAPK1IP1L, MARCHF7, MARCKS, MAST2, MBTPS1, MCM5, MELK, METTL15, MFHAS1,
MICU1, MKI67, MMAB, MON2, MPG, MPHOSPH9, MRFAP1, MRPS5, MRTFA, MSH3, MTMR1, MTOR, MYO10, MYO1B, MYO1D, NAA25, NAE1, NAP1L1, NCAPD2, NCLN, NEB, NEBL, NEMP1, NHP2, NIN,
NIPBL, NOP56, NOPCHAP1, NPEPPS, NPM1, NPTN, NR2C2, NRCAM, NRDC, NRP1, NSMCE2, NUFIP2, NUP160, NUP62, NUSAP1, NXN, NXPE3, OCIAD1, OGA, OPA3, PARD3, PARPBP, PBX1, PCED1B, PCYOX1,
PDE7B, PDSS2, PEBP1, PFN1, PGK1, PGM2L1, PHACTR2, PHB1, PHF14, PIGN, PIN4, PITPNA, PKM, PKP4, PLCB4, PLD5, PLEC, PLEKHA1, PMEPA1, PMS2, PNKD, PNN, POGZ, POLA2, POLK,
POLR2L, PPIB, PPM1G, PPP3CA, PRC1, PRDX1, PROCR, PRTFDC1, PSMA1, PSMD8, PTPN13, PTPRA, PTPRJ, PTPRM, RAB10, RAB31, RB1CC1, RBBP6, RBL1, RBM14-RBM4, RBM25, RECQL, REEP3, RHBDD1, RNASEH1,
RNF130, RNF135, RNF149, ROCK2, RPL13A, RPL15, RPL18, RPL19, RPL27, RPL30, RPL31, RPL32, RPL34, RPL37A, RPL4, RPL6, RPL8, RPLP1, RPLP2, RPP38, RPS14, RPS2, RPS21, RPS26, RPS29,
RPS8, RPS9, RPSA, RRAS2, RSL1D1, RSL24D1, RTN3, RTN4, RUVBL2, S100A10, S100A6, SAMHD1, SCD, SCD5, SEC23IP, SEL1L, SEMA3C, SERBP1, SERTAD2, SET, SETD2, SFTPA2, SGO2, SH3KBP1, SIGMAR1,
SIL1, SIVA1, SLC12A2, SLC3A2, SLC7A11, SLIT3, SMARCA5, SMC4, SMCHD1, SMIM29, SMIM44, SNRPB, SNX5, SPICE1, SPPL2A, SPTBN1, SPTLC2, SRC, SSH2, STT3A, SUGP2, SUPT16H, SUZ12, SYAP1, SYNE2,
TACC1, TAGLN2, TANC1, TASP1, TBC1D5, TCF7L2, TENM3, TFCP2, TFDP2, TFPI, THADA, TIMM50, TK1, TKT, TMBIM6, TMED10, TMPO, TNFRSF21, TNRC18, TOMM7, TOP2A, TOR1AIP2, TPD52, TPI1, TPX2,
TRAM1, TRIM28, TRIP11, TSC22D1, TSPAN6, TSR1, TUBA1B, TUBB, UBA52, UBC, UBE2B, UBE2E3, UBE2Z, UBL4A, UBR4, UBTF, UBXN2A, URGCP, USP1, UTP14A, UTP18, UTY, VARS1, VCL, VCP,
VGLL4, VKORC1, VPS41, VPS53, VPS72, VSIG10, WASHC3, WDR59, WDR62, WDR70, WDR73, WNK1, WWC2, WWTR1, XRCC4, XRCC5, YWHAZ, ZBTB20, ZFP36L2, ZFX, ZMYND8, ZNF217, ZNF236, ZNF281, ZRANB3

Down-regulated or lower (500):
AARS1, AATF, ABCC1, ABCC2, ABCC3, ABCC4, ABI2, ABL1, ACER3, ACTN1, ADCY9, AGO2, AGO3, AGR2, AHSA1, AKAP13, AKAP9, AKIRIN1, AKT2, AKT3, ANAPC16, ANO10, ANXA13, AOPEP, AP3M1,
AP4S1, ARF4, ARHGAP17, ARHGAP26, ARHGEF28, ASAP2, ATE1, ATP5F1E, ATXN1, AUTS2, BAIAP2L1, BAZ1A, BCAP31, BCAS3, BICD1, BIRC6, BLTP2, BMPR2, BPTF, BRIP1, BTG1, C5, CA12, CABIN1, CACNA1D,
CACNB4, CADM1, CALD1, CAPZA1, CARNMT1, CATSPERB, CBFA2T2, CCNT1, CD46, CD63, CD99L2, CDK13, CDYL, CEMIP2, CERT1, CHCHD3, CHGB, CKAP4, CLU, CMTM8, CNTNAP3B, COL4A5, COMMD1, CP, CPEB2,
CRIM1, CRK, CRTC3, CSNK2A2, CST3, CUL5, CYP24A1, DAPK1, DCAKD, DCBLD1, DDB2, DDOST, DENND1B, DENND4A, DENND4C, DERA, DGKD, DGKH, DHRS3, DIAPH2, DICER1, DIS3L, DLGAP4, DNAJC1, DNAJC3,
DOCK10, DOCK5, DOCK9, DPP8, DPY19L1, DSCAM, DYNC2H1, DYNC2I1, EFNA5, EGFR, EHBP1, EIF2AK1, ELF2, ELMO1, ELOF1, ELOVL6, ELP4, EML4, EPB41L1, EPS8, ERBB3, ERMP1, ERRFI1, ESF1, ETV6,
EVA1C, FAF1, FAM168A, FAM234A, FARP2, FBXO42, FBXW7, FCGBP, FCHSD2, FGA, FGG, FHL2, FKTN, FLOT2, FMNL2, FN1, FOSB, FOXJ3, FOXK1, FOXP1, FRMD3, FUT8, G3BP2, GABRB3, GALK2,
GATAD2B, GCLC, GCLM, GCNT2, GFPT1, GMDS, GNA12, GNAQ, GOLGA3, GPATCH8, GPCPD1, GRB10, GRIN2D, GSR, GULP1, HERC1, HERC2, HERC4, HEXA, HIBCH, HIP1, HKDC1, HNRNPA2B1, HNRNPL, HOMER1,
HP1BP3, HS2ST1, HSPA12A, HSPA5, HSPA9, IER3, IGSF1, IL6ST, INPP4B, IPO9, IQGAP2, ITSN2, JADE3, KANK1, KANSL1, KATNBL1, KATNIP, KCMF1, KCNT2, KDM5B, KHDC4, KIAA1958, KIF21A, KLF5, KLF7,
KLHL23, KSR1, KYNU, LAMA5, LARGE1, LDLRAD4, LHFPL2, LIPH, LNX1, LPGAT1, LPP, LRIF1, LRMDA, LRP1B, LRRFIP1, LRSAM1, LTAP1, LUC7L, LYRM4, MACF1, MAN2A1, MAP2K4, MAP3K14, MAP3K20, MAP4K3,
MAPK8, MB21D2, MBD5, MCU, MDM2, MED13L, MEF2A, METTL16, MGLL, MGST1, MKLN1, MLEC, MLPH, MMS19, MORF4L1, MSI2, MTFR1, MTHFD1, MTMR3, MTUS1, MUC5B, MUSK, MYH9, MYO18A, MZF1,
NAMPT, NBAS, NCOA2, NCOA3, NCOR2, NDRG3, NECTIN2, NEDD1, NFIA, NKTR, NMT1, NOP58, NOVA1, NPC1, NSD2, NT5C2, NT5C3A, NUDCD1, NUDCD3, NUDT19, OLA1, OSMR, OTUD7B, OXSR1, P3H4,
PALLD, PAPPA, PATJ, PAWR, PBX3, PCDH9, PCDHB16, PCLO, PCNX2, PCNX4, PCSK5, PDE10A, PDE1C, PDE7A, PDIA4, PDIA6, PDS5A, PECR, PEX14, PHF12, PHGDH, PHKB, PHLPP1, PHYKPL, PIAS1,
PIGL, PIKFYVE, PIP4K2A, PKN1, PLCB1, PLCE1, PLCXD3, PLEKHA5, PLEKHG2, POLR1B, PON2, PON3, POTEF, PPCDC, PPFIA1, PPP1CA, PPP2CB, PPP2R2A, PPP4R1, PRAG1, PRG2, PRKCE, PRKCSH, PRKN, PRRC2B,
PSPH, PTGR1, PTK2, PTPN3, PTPN4, PTPRF, PUM2, PUM3, PUS7, R3HDM1, RAB11FIP1, RAB2A, RAB3GAP2, RABEP1, RALY, RAPH1, RARRES1, RASAL2, RBFOX3, RBM20, RBM23, RBM39, RBM5, RBM6, REV3L,
RFX7, RGS17, RGS20, RHOBTB1, RHOBTB3, RHOF, RHPN2, RIOK3, RNF111, RNF115, RNF138, RNF213, RNF216, RORA, RPH3AL, RPN1, RREB1, SCAF11, SCN9A, SEC23A, SEC24B, SECISBP2L, SEMA4B, SEMA4D, SEPTIN10,
SEPTIN11, SEPTIN6, SEPTIN9, SERINC5, SFXN5, SH3D19, SHANK2, SIK3, SIPA1L1, SIPA1L3, SLC22A23, SLC23A1, SLC25A2, SLC30A5, SLC35B4, SLC35D2, SLC35F3, SLC35F5, SLC39A11, SLC4A7, SLC7A5, SLF2, SLTM, SMAD2, SMAP1,
SMC6, SMG6, SOAT1, SOCS5, SOS2, SP3, SPAG9, SPECC1, SPIDR, SPIRE1, SPOP, SPRED2, SRP72, SRSF11, SRSF4, STAT3, STIM1, STK24, STYXL1, SYT1, TACC2, TAF1, TAF15, TANC2, TAOK3,
TAPBP, TBC1D8, TBCD, TBCK, TBL1X, TCF12, TGIF1, TGOLN2, THOC2, THRB, THSD7A, TIMELESS, TLE1, TM4SF1, TM4SF20, TMC5, TMEM245, TMEM65, TMTC2, TNKS2, TNRC6B, TNS3, TOP1, TPM4, TPT1,
TRA2A, TRAPPC9, TRIO, TRPC4AP, TSPAN14, TSPAN15, TXNRD1, UBASH3B, UBE2K, UBE2R2, UBE3C, UBP1, UBR1, UBR5, UGDH, UGP2, UNC13B, USP15, USP24, USP7, USP9X, VMP1, VPS54, VPS8, WAC,
WDR33, WDR41, WRN, WWOX, XIAP, XPOT, XRN2, YAF2, YIPF4, YIPF5, ZC3HAV1, ZCCHC7, ZFR, ZFYVE9, ZKSCAN1, ZMYM2, ZMYM4, ZNF207, ZNF407, ZNF518A, ZNF652, ZNF704, ZNRF1, ZP3, ZSWIM7
